# SA-1921902

Organism: Homo sapiens
Source: Harmonizome dataset LINCS L1000 CMAP Chemical Perturbation Consensus Signatures
Set type: small molecule perturbation
Association: gene-small molecule associations by differential expression of gene following small molecule perturbation
Measurement: gene expression by L1000 assay

Increased expression (1):
- TEX10 (testis expressed 10)

Decreased expression (1):
RPS4Y1
